# CPC005 HA1E 6H-calcipotriol-10.0

Organism: Homo sapiens
Source: Enrichr library LINCS L1000 Chem Pert
Set type: genes differentially expressed after treatment with a drug or compound
Resource: https://clue.io/

Up-regulated or higher (98):
ACAA2, PAX4, YRDC, AP3S2, EPHX2, CDC14B, IL16, ORC1, CAPRIN1, PRDM16, DIMT1, NPDC1, LMO4, MARS1, AGO2, GNA15, FOSL1, FAM234B, YME1L1, EPS8L1, RPS6KB1, LOC100508797, JMJD7, ZNF83, ASCL2,
ELK4, ZNF821, NR0B2, RENBP, KCNA10, PLCE1, WASHC3, KCND3, ARAP2, RETREG2, GTF2H2B, LSM14A, ATP6V1E1, PLD1, ALG12, ITGA2B, DOCK6, STUM, KLHL26, NRIP3, PGGT1B, NPC2, APMAP, ENDOU, TM4SF1,
ARSD, KRT4, OR10J1, AOX1, AP2B1, DPF2, HNRNPR, BCL10, OR7A5, TAF1D, NPEPL1, NOP14-AS1, IL13RA1, ARMC6, IDH3B, PGAM1, NAXD, CAPG, HS6ST1, POU5F1B, HEXB, GMFB, IRF5, IL17RC, REEP4,
CTNNAL1, ATP2B1, CSNK1A1, TBC1D1, ENPP1, RALBP1, DYNLT3, HNRNPA3, CEP76, NRP1, IGHMBP2, CNOT1, WSB1, HLA-DRA, ICA1, PATJ, NCAPD2, B4GALT4, PPFIBP2, DTL, FOXM1, RPA1, CNPPD1

Down-regulated or lower (38):
- CD8A (CD8 subunit alpha)
- BRCA1 (BRCA1 DNA repair associated)
- IGFBP1 (insulin like growth factor binding protein 1)
- ADCY3 (adenylate cyclase 3)
- HNRNPH2 (heterogeneous nuclear ribonucleoprotein H2)
- BABAM2 (BRISC and BRCA1 A complex member 2)
- DUSP4 (dual specificity phosphatase 4)
- GNAO1 (G protein subunit alpha o1)
- DNAJC4 (DnaJ heat shock protein family (Hsp40) member C4)
- MYO1F (myosin IF)
- PAPPA2 (pappalysin 2)
- BBS4 (Bardet-Biedl syndrome 4)
- ADCY2 (adenylate cyclase 2)
- CSTF1 (cleavage stimulation factor subunit 1)
- ATP4A (ATPase H+/K+ transporting subunit alpha)
- EPOR (erythropoietin receptor)
- BMP15 (bone morphogenetic protein 15)
- GPRASP3 (G protein-coupled receptor associated sorting protein family member 3)
- EIF2D (eukaryotic translation initiation factor 2D)
- CBFA2T2 (CBFA2/RUNX1 partner transcriptional co-repressor 2)
- CD86 (CD86 molecule)
- IGFBP2 (insulin like growth factor binding protein 2)
- AP1M2 (adaptor related protein complex 1 subunit mu 2)
- CNPPD1 (cyclin Pas1/PHO80 domain containing 1)
- BIN3 (bridging integrator 3)
- CNTNAP1 (contactin associated protein 1)
- ATXN7L1 (ataxin 7 like 1)
- TBC1D31 (TBC1 domain family member 31)
- ARHGAP25 (Rho GTPase activating protein 25)
- GZMK (granzyme K)
- DLK2 (delta like non-canonical Notch ligand 2)
- SZRD1 (SUZ RNA binding domain containing 1)
- AADAC (arylacetamide deacetylase)
- COX5A (cytochrome c oxidase subunit 5A)
- ARID1A (AT-rich interaction domain 1A)
- ARHGAP28 (Rho GTPase activating protein 28)
- WIPI1 (WD repeat domain, phosphoinositide interacting 1)
- DHRS12 (dehydrogenase/reductase 12)
